Alternatively Spliced Derivatives Rbm47 GSE58379 1
Homo sapiens, Enrichr library RNAseq Automatic GEO Signatures Human

Study: GSE58379
Set type: genes differentially expressed between conditions of a GEO RNA-seq study

Up-regulated or higher (250):
CD163L1, DDX19B, ADGRE1, PIR, LCP1, MLLT11, TSTD1, GABARAPL2, CATSPERZ, BCAN, DUOX1, CCDC28A, PSMD7, SNTG2, MT2A, TRAC, ALDH1L1, DHRS12, TIE1, SYT9, TGFBI, TRIML2, MYH15, NHSL3, GRIN3A,
NUDT17, PTPRN2, BTN3A2, EBI3, DNPH1, GINS2, CXXC5, MAP3K7CL, HNRNPA1P33, CKLF, BST2, ADTRP, LRFN5, IL7R, DKK1, DUOXA1, ELMO1, GRIK4, CDH12, SYTL1, BEST3, RRAD, RPL13AP20, FLI1, MAGEA3,
SH2D3A, CFAP221, IGF2, KIF21B, MAL2, PLAC8L1, CDH8, IGFN1, OAS1, CCL26, GJB3, TIAM1, DMTN, ITM2A, HES7, SEPHS2, CLIC6, CST4, SAP18, ULBP2, ANXA8, KCNK9, P3H2, INTS10, RGS14,
GRIN2D, ICAM1, IL15, PTK2B, APOL3, COXFA4L3, VEGFD, C3AR1, DENND1C, CXCL2, DGKG, CSF2, CD40, CD33, SERPINB7, SIGLEC9, GNPDA1, PCDH1, ZBTB7C, HRK, RENBP, CLDN2, DHRS2, FAM241B, TNFSF15,
ASB2, ACSF2, APOL1, WNK4, PSMB9, DUOX2, S100A3, HSF4, APOC1, CDH2, SUN3, FAM27B, ACAA2, ALPP, PCYOX1L, KIAA1755, FBXO2, SNAPC5, F2RL3, TMEM102, CYBA, FGF1, NRIP3, TDO2, IL1A,
CDK18, GDPD5, DNAAF3, CDC42EP5, DPF3, HSBP1, MYBPC1, IL32, HDDC3, TLE2, TMC8, ACTR3C, DMKN, TPT1, CYP11A1, ZNF467, UNC5CL, MAP1LC3B, MLYCD, PRSS2, PTPRR, LMCD1, EEF1A2, LSR, MYOM2,
SLC37A1, AC241585.1, MAGEA11, FANK1, WNT10A, PRDM9, CPLX1, AC092651.1, AC093616.4, NDRG4, PON3, ARL14, HSD11B1, NFKBIA, SH2D2A, LYPD8, ZNF717, PLLP, AKR1C1, TPD52L1, MKRN6P, SNUPN, CA11, NOL4L, GSX2,
SERPINB10, HSPB8, NUDT7, ISG20, SIDT1, GTF3A, DDO, ARHGEF10L, OSCAR, ADORA1, RBM47, SYCE1L, GBP2, AIF1L, MDGA2, SLC50A1, CAMSAP3, PANX2, SERPINA1, IRF5, ANO9, LPAR5, LINGO2, C1S, RFPL4A,
DKK3, CNTN5, AC097374.2, EPSTI1, INO80C, PCCA, GSN, CD177, C6orf52, C1orf116, MPP2, ACP5, REN, RGS7, REEP2, NAPSA, VSTM1, GALNT9, ECSCR, SULT1C2, GMFG, NRXN1, ENKD1, PSORS1C2, CFAP46,
LIMD2, NPM2, TMEM139, STAC3, FMN2, ARK2C, RPS20P23, KARS1, SERPINB2, IL2RG, CD34, ARHGAP30, NUTF2, MX1, FBXL13, NLRP2, SYNPO, CXCL1, PKIG, RAP1GAP2, PTP4A3, CALHM3, DOC2A, HCAR1, KCNJ15

Down-regulated or lower (250):
AC013461.1 ACVR1 ADGRA3 ADGRF5 ADM ADORA2B AFAP1L2 AIM2 ALDH1A3 ALDH1L2 ALDOC AMOT ANKRD13A ANO5 ANTXR2 APBA1 APBB1 APBB2 ARMH4 ARRDC4 ASB1 ATP10D B3GNT7 BEX5 BMP2
BMPER BUB1 C1QTNF2 CCDC3 CCND2 CD44 CDON CEMIP2 CENPF CH507-9B2.1 CKAP5 CLCN5 CLDN14 CLDN4 CLMN CLMP CMKLR2 COBL COCH CREB3L2 CSF2RA CT45A10 CTD-2165H16.3 CXCR4 CYFIP1
CYFIP2 DCAF8L2 DCBLD1 DENND2D DNER DPYSL3 DTX4 EDA EFEMP1 EFHD1 EFR3B EHF EIF4E3 EMC10 EML1 ENPP2 ENTPD3 ENTREP1 EPAS1 EPB41L3 EPHA10 EPHA4 ERCC6 EVL F13A1
F2RL2 FABP5 FABP5P7 FAM20C FAM43A FAM78B FAT3 FBLN5 FHL2 FMNL2 FN1 FPR1 FRMD3 FSTL1 GABRE GALNT12 GJA1 GJA3 GJB2 GLI2 GLUL GNAO1 GPC4 GRAMD1B GRK3
GYPC H2BC11 H2BC18 H2BP2 H4C8 HNRNPA3P9 HS3ST3B1 HS6ST2 HSD3B7 HSPA12A ICOSLG IFI27 IGFBP3 IGSF1 IGSF3 IL24 INHBB IQGAP2 ITGA6 KCNS1 KDR KRABD1 KRT81 L3MBTL4 LAMA3
LAMA4 LBH LDLRAD3 LGR4 LHFPL2 LONRF2 LRRC15 LRRN1 LRRN4 LTBP1 LYPD1 MASP2 MATN2 MEST MGAT5 MMP1 MMP16 MMP3 MTCL2 MUSK MXRA8 NAP1L2 NAV2 NAV3 NEDD9
NEXMIF NGFR NIBAN1 NMNAT3 NOTCH2 NPAS2 NPC1 NPR3 NRP1 NT5DC3 NTF3 OPHN1 OTULINL PAPPA PBX1 PCDH7 PCDHB9 PCSK9 PDE1C PELI2 PFN1P2 PGCKA1 PHETA2 PHKA1 PIP5K1B
PLEKHA7 PMP22 PODXL2 POMK PPP1R14C PPP1R3C PTGES PTPRJ RAPH1 RASSF2 REEP1 RELL1 RETREG1 RGMB RGS4 RHOJ RIMS1 RNF43 RP11-403F21.4 RPS6KA2 RTN1 SALL2 SAMD4A SCN9A SEL1L3
SELENBP1 SEMA3A SERINC2 SERPINE1 SERPINE2 SGK1 SHISA2 SHROOM4 SLC16A2 SLC1A1 SLC20A1 SLC47A1 SLC9A2 SLCO4A1 SLIT2 SMIM10L2B SNCAIP SNRPN SOX21 SPTLC2 SSX1 STOM SYNE1 SYNE2 TANC1
TANC2 TBC1D8 TCHH TCP11L1 TEAD1 TENM2 TENT5C TFAP2C THBS1 TMEM150C TMEM47 TNFRSF11A TRAF6 TSPAN7 TTC3P1 TTN TTYH2 TUB ULK2 VASN VWA5A WT1 XAGE2 ZBED6 ZNF518B
